Organism: Homo sapiens
Source: Harmonizome dataset CMAP Signatures of Differentially Expressed Genes for Small Molecules
Set type: small molecule perturbation
Association: gene-small molecule associations by differential expression of gene following small molecule perturbation
Measurement: gene expression by microarray

Increased expression (97):
ABCG1 AKR1C1 AKR1C2 AKR1C3 AP1S2 ATAD5 ATF3 BIN1 BMP7 BRF2 CBR3 CBX8 CIAO1 CLGN COA1 COBLL1 CYP4F11 DDIT3 DHX35 DNAJB4 DNAJB9 DOLPP1 DVL3 EFNA3 ENO2
EPOR ERCC5 FEM1C FGF23 FOSL1 FOSL2 FTH1 FXR2 GCLM GJA4 GPR137 HMOX1 HRK IKBKB IL1R1 IL6R JAG1 KAZALD1 KCTD7 KDM6B KIF5C LRIG1 LYST MAP2K7 MAPK14
MATCAP2 ME1 MID1 MINDY3 MIR22HG MKRN2 MPP3 MTM1 N4BP2L2 NME5 NUPR1 OSGIN1 P2RY6 PILRA PLSCR3 PMAIP1 POPDC3 REPS1 RNPEPL1 RO60 SH3BP2 SIRPA SLC17A5 SLC1A4 SLC25A40
SLC6A6 SLC7A11 SLC8B1 SMG5 SMPD1 SS18 SYNM TAB1 TM6SF1 TMCC2 TMF1 TMSB15A TPK1 TRIM16 TUBA4A TXNRD1 UBQLN4 USB1 WDTC1 ZNF34 ZNF37BP ZNF76

Decreased expression (99):
QPCTL, CLCN6, CNGB3, CLDND1, HOXC8, RGS16, ZNF253, EPHA4, RPS4Y1, LOC642236, VAX2, NEAT1, ZNF204P, CDC42EP1, DTX4, DKK1, NPL, CLK2, HEMK2, USP27X, OVGP1, SLC12A6, DGAT1, CCZ1B, TSC22D4,
AHR, H1-0, SPINK4, PEAK1, RNF2, BRIP1, H1-3, TANC2, LGALS3BP, PTK6, TBC1D17, ELOVL4, RASA2, NXF2, GABPA, SGCG, FBRS, HLA-J, LOC100287590, EIF2S3, IFI27, PLA2G3, RCBTB1, FAM30A, CTC1,
GPHN, HOXC13, LY6D, TTPAL, PIK3R2, RANGRF, PECR, TBL1XR1, TSPAN1, TMC5, CCT6B, MAFB, ASIC3, PP14571, DSCAM, C9orf40, ARHGEF28, SPATA7, ABCA7, PRR15L, P2RY2, C1orf56, NPY5R, ASAP1, PDK4,
POLA1, RASAL1, PLD2, NT5DC3, KBTBD11, RSPH14, TEAD3, SGK1, CDADC1, SH3GLB2, MAST3, MACF1, BMAL2, SMU1, BMP5, CFD, BCAS1, CLSTN2, PRKCD, ASPSCR1, DIXDC1, F2R, HPN, ATAT1

Gene set: 5155877-6549
